Organism: Homo sapiens
Source: Harmonizome dataset Tahoe Therapeutics Tahoe 100M Perturbation Atlas
Set type: drug perturbation
Association: gene-drug perturbation associations by differential expression of gene following drug perturbation
Measurement: gene expression by RNA-seq

Increased expression (100):
AHNAK, AKAP12, VCAN, PSD3, NDRG1, LDHA, BAIAP2L1, ASPH, FLNB, ITGA6, FAM107B, ITPRID2, SPTBN1, SDC4, MYOF, ESYT2, FNDC3B, EFNA5, ERO1A, GAPDH, PRELID2, LOC112694756, OGA, UACA, ARHGAP42,
EMP1, PLEC, S100A10, ANXA2, EZR, SMAD3, HSP90B1, SLC5A3, DSG2, FAT1, PGK1, PTPRR, ERRFI1, GRB10, CDH17, ITGB4, RICTOR, TRIO, LMO7, NFAT5, PTMA, ANLN, EPS8, KCNK1, ARHGAP5,
YWHAZ, ENO1, DCBLD2, PRAG1, NEK7, B4GALT5, JMJD1C, TSC22D2, SERPINE2, SLC20A1, OSBPL3, ARL6IP1, UBA6, PLEKHA1, ANXA11, ITGB1, GPRC5A, PDE4D, PABPC1, SLC38A2, EEPD1, MYH9, EGFR, MUC17, TBC1D8,
BHLHE40, UBR5, PPARG, MED13L, STK39, DST, CD9, ADAM9, KDM3A, ERBIN, CANX, CAPN2, NPTN, DSCAM, LPGAT1, SQSTM1, ITGAV, TNFRSF10B, TCF7L2, HPCAL1, ARRDC3, ARHGAP12, FAM13A, SLC41A2, EHBP1

Decreased expression (100):
DHRS9, SACK1A, RABGEF1, ARPC1B, LAMB3, KLK10, ITGA2, ZSWIM6, CLMP, MAP4K4, TXNRD1, SMC3, FTH1, SMURF1, F3, HERC4, MXD1, UPP1, PPARD, AK1, PMM2, ANTXR2, CALM2, HMGA1, FTL,
ABTB3, HSP90AA1, HM13, GREB1L, EIF5B, RAB7A, HDAC9, PDXDC1, TPM4, RPS21, DENND2C, FUT8, RASAL2, TGFA, GBE1, IGFBP3, MIDN, ERGIC1, BLZF1, EGR1, PARD3, ZCCHC7, UBAP2, BMP6, BMAL2,
EXT1, RPS13, CAP1, TXNIP, OSMR, FBXO11, ABHD3, TPT1, MSN, FMNL2, GULP1, ARPC1A, PRRC2C, RRBP1, SEC31A, TTC3, SENP5, PITPNC1, ARF4, CHCHD2, RBM25, SMNDC1, ARIH1, ZNF83, HSPH1,
VPS53, SREK1IP1, MARK3, RAB2A, GOLGA4, DDX18, EIF4G3, PDLIM5, EVI5, SND1, ASCC3, NUP98, OGDH, PIP4K2A, THSD4, LAMC2, PRSS3, P4HB, NUFIP2, TM4SF1, DNAJA1, SCFD2, SNX9, LMTK2, DIAPH1

Gene list: Sivelestat (sodium tetrahydrate)_AsPC-1
Sivelestat (sodium tetrahydrate) perturbation in AsPC-1 cell line (Tahoe Therapeutics)
